UBE2L6
Homo sapiens, CM4AI KOLF21J CRISPRi Gene Perturbation Atlas, Harmonizome

Up-regulated genes (249):
ALDH8A1, LGALS3, C10orf90, RHOBTB2, MUC20, UNC5A, IFT25, SLC45A2, NDST1, IL21R, SST, FCGR2A, SERPINA11, LTBP4, MAEL, ANGPTL8, AOC1, SEMA7A, SLC68A1, GJD2, SLC26A4, SLC7A3, MID1, KLK2, ZNF506,
ASB4, CDKN2A, CYP4F22, DRD3, IFIT2, ZNF394, AXDND1, TREML1, GPT, MTHFR, PDCD1LG2, SUN3, SBNO1, ABRA, ERICH6B, TMEM202, ZNF564, RNF31, KCNC3, HES7, AGAP6, IL37, ACADS, HRG, HCN2,
NRG2, TRIM50, PENK, RRAD, SH2D3A, IRX4, SOX14, CYRIA, MPP4, VIT, TRPM8, TSPAN1, C11orf97, CPB1, IBA57, COL15A1, P2RX2, BECN2, BICC1, PLEKHG7, SNIP1, PTPN23, GALR2, ATG101, GDNF,
OR2J2, THPO, EVPL, ACOT12, ASB9, MAPKAPK3, FANCL, MPL, NPR3, RNASE11, C10orf53, GJC2, LHB, AFF3, RGSL1, GPRC5A, GDPD4, DNASE1L2, PECAM1, HNF1A, TBATA, FGFBP2, DRD2, LRRN4, NPIPB5,
GALNT12, SHMT1, PDIA2, FUT5, ZNF556, SLC4A1, ARX, FMR1, RNF133, STYXL2, TGM7, CDH5, COBL, NCOA1, FIGNL1, MORC1, GARIN6, CSF1R, GSTA1, TRIM67, PER3, A4GALT, MAD2L2, KRAS, TEKTL1,
CST1, RAE1, C5orf46, SIGLEC1, KRT17, MTPAP, SHISA8, CTAGE15, ZFP57, C1orf162, MGAT4A, DUSP3, CCNI2, TMT1B, PCP2, C7orf33, C10orf67, H3C13, FCER2, DOK7, TMEM204, SPEGNB, PRSS41, RHOBTB3, MROH5,
DEFB136, DNASE1L3, WEE1, RDH11, HMX3, SSTR5, CGB7, LPAR5, OXR1, RCSD1, CMTM3, PHYKPL, EXOC8, CFAP97D1, CACNG3, NIPAL4, ANKRD16, CTRB1, DCTN2, DRD5, SNTN, METTL26, ACTL8, FBXO39, MYOF,
MTNR1B, FIBIN, TRPM5, TM4SF1, CELF3, DLX2, CCR3, PDCD1, AIPL1, EMILIN1, RIMOC1, SLC25A31, FZD1, FADS6, C16orf82, CSF3R, ZNF471, ELOVL3, C7orf57, TDRD9, HEBP1, CENPE, PSMC5, HKDC1, SLC61A1,
OR56A4, TLX3, GINS4, ST6GALNAC3, ARSF, TMEM89, WASF3, MS4A15, PCSK4, FAM153A, GPR37L1, TMEM275, LIPK, JCAD, CHRNA6, LOXL3, SPHKAP, DMRT1, PLA2G4D, DRC1, TBC1D24, DTX1, RHOJ, DSG3, SERPINA12,
LCN1, ARMS2, ECM1, ARPP21, PRG4, BNC1, CPLX4, TINAGL1, C9, CADM2, RASAL3, RSPH4A, GPR68, OR7D4, CPVL, ICAM4, WFDC1, GARIN4, PELI3, PCDHGA3, SRL, CEBPE, NTSR2, KCNK16
